LZTS1
Homo sapiens, CM4AI KOLF21J CRISPRi Gene Perturbation Atlas, Harmonizome

Up-regulated genes (227):
FBXO47, POF1B, ST8SIA4, ANK1, ATP13A4, KCNK3, ZNF821, NPIPA3, WNK4, CIMIP2C, CCDC17, OPRK1, OR2AG2, AGTR1, TNFSF15, ITGB7, OAS2, SGMS2, PDS5B, ELOVL1, VWA5A, C2orf66, FAM216B, SERPINA6, TREML2,
CCN2, TOPAZ1, RNF227, SMIM45, ACTN2, DNAH12, ATP1B4, ADGRB3, TREH, SERPINA12, ZNF367, CLEC20A, BHLHA9, LSM14A, CFI, NPIPB12, ASB4, GARIN6, ACTA2, CARD18, CST1, UMODL1, SLC17A6, BMERB1, SLITRK1,
SERPINB3, RTP4, ATP5MGL, CATSPERH, OVGP1, NUPR1, PROP1, TSNAX, PDLIM5, HCRT, KCNF1, HCRTR1, HBZ, APOBEC4, ANKRD36B, LRRC26, FAM131C, BECN1, LOC122526780, PGPEP1, DAP, EIF4G1, ZNF668, MYO1B, BMP1,
CD84, C6orf163, OR52A5, C1orf167, IL17C, GARIN1A, KYNU, SMAD4, TRABD2A, SLC38A3, TRPC7, SRD5A2, GARIN5A, CALHM5, PM20D2, CCR8, TAF9B, SLC46A3, CLDN14, STAC2, SFN, GALR2, CAPSL, PPBP, CYP2E1,
AANAT, CCL5, HELT, RAB7B, PAX3, PRMT2, KRT20, ASDURF, TTLL8, PTPN22, GPR17, HBA1, RNF141, C1GALT1C1L, LIPK, CFAP97D2, ADH1A, ZNF772, MAGEA2, SYTL4, RNF10, PHOX2A, ADGRG3, AGFG1, PSCA,
DNAAF1, NELFCD, IL2RG, BMPR1B, ELFN2, ARHGAP15, SERPINB5, POU3F2, SLC36A3, NR1H4, KLK6, TEX53, NAA11, HES3, ERCC3, MGARP, TASP1, LOC124905976, ANTXR1, VWA7, VWF, P4HA3, GNGT2, SOAT2, ARHGAP11A,
CRNKL1, GZMM, MSX1, IGFL3, ALB, CEBPE, ALDH3A1, MYLK2, CETN3, STMND1, S100A14, TDRD3, DBH, ZNF782, EDN1, ADTRP, FAM178B, CRYBA1, MROH5, FOXD4, PRSS57, NRSN1, RAB23, FNDC9, PNLIPRP1,
IFNK, HLF, RGCC, ARHGAP1, PATE4, GNAI1, SKOR2, TBC1D3L, FAM86B2, DEFB1, A3GALT2, TNMD, SCRG1, SIGLEC15, ALPG, BDKRB2, FAM209A, RSPH10B, LHFPL7, ZMYND10, PCDHA3, INSYN1, CLDN16, AHSG, ZP2,
INSRR, NDRG1, CD28, HSDL2, PRSS55, CFHR3, PAX8, RNASE9, CIITA, MYH13, TXNDC8, TMEM17, ZNF30, AKAP14, LHFPL1, MAGEA6, BTNL8, ITGB3, HUS1B, CTXN2, LANCL3, PAX5, UTP11, HAPLN1, MPDZ,
CD19, TNFRSF18
